K562 TEMSIROLIMUS 10NM 24H
Homo sapiens, Enrichr library Sciplex Drug Perturbation Signatures 2025

Set type: genes differentially expressed after treatment with a drug or compound
Resource: https://jaspar.elixir.no/

Up-regulated or higher (499):
ABCA3, ABHD2, ABI2, ACER3, ADAMTS14, ADAMTS3, AFMID, AFTPH, AGAP1, AGPAT4, AKAP1, AKAP8L, ANAPC5, ANK1, ANKRD13A, ANP32A, AP2B1, ARHGAP15, ARHGAP24, ARHGAP4, ARMC8, ASCC3, ASPM, ASXL2, ATF7IP,
ATG10, ATL2, ATXN2, BCAS3, BCKDHB, BCL2L1, BICD1, BRD4, BUB1, BUB1B, CALN1, CAMKMT, CBR4, CCDC138, CCDC57, CCDC88C, CCDC91, CCM2, CCNF, CCNT1, CDC25C, CDC27, CDH12, CDK19, CDK5RAP2,
CDK6, CDYL, CENPE, CENPF, CENPP, CEP164, CEP295, CEP95, CERS6, CFAP299, CFDP1, CFLAR, CHCHD3, CHD1, CHD1L, CHD7, CHD8, CHD9, CHPT1, CHSY1, CLASP2, CLEC16A, CLNS1A, CLOCK, CNKSR3,
CNNM2, CNST, COA1, COG5, COMT, COP1, COPE, CORO7-PAM16, COX5A, CPEB4, CPED1, CREBBP, CTSH, CUL7, CUX1, CYRIB, DCAF7, DCHS2, DCP2, DDX10, DDX50, DEAF1, DGLUCY, DHRS3, DHX30,
DHX33, DIAPH3, DLAT, DLC1, DLG1, DMXL1, DNA2, DNAH14, DNAJB6, DNAJC17, DNAJC2, DNAJC6, DRC8, E2F3, EAPP, ECHDC1, EEA1, EIF3A, EIF3E, EIF3J, ELAPOR2, ELK4, EMC3, EML4, EPB41,
EPHB4, EPHB6, EPS15, EXOC4, EXOC6, FAM117A, FAM178B, FANCM, FAU, FBXL20, FDPS, FHIT, FLOT1, FLOT2, FNBP4, FOCAD, FOXK2, FOXO3, FOXP1, FRYL, FYB1, GAB2, GABRG3, GALNTL6, GARRE1,
GATAD2B, GDPD1, GGPS1, GLS2, GMDS, GNAS, GPANK1, GPBP1, GPBP1L1, GTPBP10, GYPC, H2AZ2, HBE1, HBG1, HBG2, HELZ, HERC2, HIBADH, HLCS, HMMR, HNRNPA1, HNRNPR, HNRNPUL1, HP1BP3, HSPG2,
HYCC1, IDE, IMMP1L, IMMP2L, IPO11, IQGAP2, ISYNA1, KATNA1, KATNIP, KCNH8, KCNK1, KDM3B, KDM5B, KDM6A, KHDRBS1, KHSRP, KIF13A, KIF15, KIF18A, KIF18B, KIF4A, KLHL18, KLHL22, KLHL24, KLHL8,
KMT2A, KPNA2, KRIT1, LARS1, LATS1, LIMK1, LIN52, LMO2, LONP2, LPIN1, LRIF1, LRP8, LYPLAL1, MACROD1, MACROH2A1, MAGEB2, MAP3K20, MAPK8IP3, MARCHF3, MARCHF7, MAST4, MBNL1, MBNL3, MBOAT2, MCM4,
MDN1, MECR, MED13L, MEF2C, MEIOB, METTL15, MFSD2B, MICAL2, MIS18BP1, MKRN1, MLLT10, MOB3B, MORF4L1, MSL2, MTRFR, MYB, MYL6, MYO16, MYO3B, NAA11, NCAM2, NCOA1, NEMF, NEMP1, NFATC2IP,
NIPAL3, NKTR, NMD3, NOSIP, NRF1, NSD2, NSMCE2, NT5C3A, NUCKS1, NUP153, NUP62, NVL, OGDH, OLA1, ORC3, OXCT1, PARP1, PAXBP1, PCBD2, PCCA, PCDH9, PCMT1, PCNT, PCSK7, PDE3B,
PDS5A, PDS5B, PDSS1, PDZD8, PFKFB3, PGAP2, PHACTR2, PHF21A, PHKB, PI4KA, PIK3CA, PIK3CB, PITPNB, PKN2, PKP4, PLCL1, PLEKHM2, PLK4, PMEPA1, POLE, POLK, POLR1A, PPCDC, PPHLN1, PPIP5K1,
PPM1E, PPM1H, PPP3CC, PPP6R2, PPP6R3, PRELID2, PRIM2, PRKAR2B, PRKCB, PRKDC, PRKRIP1, PRR14L, PTK2, PTPN4, PTPRJ, PTPRS, PUM1, PWWP2A, QTMAN, R3HDM2, RAB10, RAB18, RAB3GAP2, RAB40C, RAB8B,
RABL6, RB1, RBBP6, RBBP7, RBFOX2, RBM6, RCC2, RCL1, REDIC1, REEP3, REPS1, RERE, REV3L, RHCE, RHD, RHOH, RICTOR, RNF157, RNF24, RNGTT, ROBO2, RPL12, RPL13A, RPL37, RPN1,
RPS21, RPS9, RPTOR, RRBP1, RREB1, RSBN1L, RSF1, RSPRY1, RSRC1, RSRP1, SACK1D, SAE1, SAMD8, SBNO1, SCAF8, SCLT1, SCMH1, SDHC, SERBP1, SFXN5, SGMS1, SH3GL3, SIMC1, SIN3A, SIPA1L3,
SIRAL2, SKI, SLC12A9, SLC25A13, SLC25A16, SLC25A37, SLC25A42, SLC7A6OS, SMC4, SMURF1, SOS1, SP3, SPC25, SPG7, SPOP, SPTLC2, SRPK2, SRRT, ST3GAL2, ST3GAL3, ST6GAL1, ST8SIA6, STAT5A, STAT5B, STAU2,
STMN1, STRBP, STXBP5, SUMO2, TACC3, TAF4B, TANGO2, TANK, TBC1D31, TBC1D5, TBK1, TCERG1, TENT4A, TFRC, THRB, TLE3, TM9SF3, TMBIM1, TMCC1, TMEM245, TMEM50A, TNIP1, TNKS, TNRC18, TNRC6B,
TONSL, TOP2A, TOP6BL, TPGS1, TPST2, TPX2, TRA2B, TRAK1, TRAPPC9, TRIM28, TRIM44, TRPM7, TRRAP, TSEN2, TSG101, TTI1, TUBB6, TUBGCP5, U2AF2, UBA2, UBAC1, UBE2D2, UBE2K, UBE2R2, UBE3C,
UBN1, UBR4, UGCG, UGGT1, UNC13D, UNKL, UQCR11, UQCRH, USP15, USP24, USP32, USP54, USP7, USP8, UXS1, VCPIP1, VKORC1L1, VTA1, WAC, WDR89, WWOX, XPO1, XPO7, XRN1, YDJC,
YIF1B, YME1L1, YWHAB, ZBTB20, ZBTB44, ZBTB7A, ZCCHC14, ZDHHC14, ZDHHC17, ZDHHC3, ZFPM1, ZFYVE28, ZKSCAN1, ZMYM1, ZNF217, ZNF251, ZNF33A, ZNF41, ZNF644, ZNF83, ZRANB3, ZWILCH, ZYG11A, ZZZ3

Down-regulated or lower (499):
AAK1, AARS1, ABHD3, ABHD5, ABI1, ACAP2, ACBD6, ADAMTSL4, ADCY7, ADGRB3, ADGRE5, ADNP, AFF4, AIG1, AK1, ANAPC10, ANAPC11, ANGPT1, ANK3, ANKIB1, ANKRD11, ANO6, ANTXR2, AOPEP, AP3B1,
APLP2, ARFGEF1, ARFGEF2, ARHGAP17, ARHGAP18, ARHGAP21, ARIH2, ARL15, ARMH3, ASPH, ATP2A2, ATP2A3, ATP2B1, ATP2B4, ATP2C1, ATP5MC3, ATP6V0E1, AVL9, B2M, BBX, BCAT1, BCR, BLTP1, BMP2K, BSG,
CALR, CALU, CANX, CAPN2, CAPZA1, CAPZB, CASS4, CCND3, CCNI, CDC123, CDC42BPA, CDK13, CDR2, CELF1, CEP85, CEP85L, CERT1, CHKA, CIZ1, CLTC, CMIP, CNOT10, CNTNAP2, CORO1C, CREG1,
CRPPA, CSNK2A2, CSPP1, CTNNA1, CTTN, CUL1, DAPK1, DCAF10, DDIT4, DDX56, DENND5A, DGCR2, DGKH, DHRS7B, DIAPH1, DLGAP3, DLK1, DNAJC7, DNMT1, DNMT3B, DSCAM, DTNBP1, DYNC1H1, ECM1, EDEM3,
EFTUD2, EGLN3, EIF3I, EIF4G1, EIF5B, ELF2, ELOF1, ENO1, ENOSF1, EPB41L2, EPM2AIP1, EPRS1, ERI1, ERP44, ESRRB, EXOC5, EYA3, FAF1, FAF2, FAM13A, FAM13B, FAM222B, FASTKD1, FBXL13, FBXO11,
FBXO17, FBXO42, FBXW7, FGD6, FKBP5, FLNA, FNDC3A, FNDC3B, FOXJ3, FOXN2, FTL, FUBP3, FYCO1, GALK2, GAPDH, GAPVD1, GART, GATAD2A, GBE1, GCC2, GFOD1, GFPT1, GIPR, GLB1, GLUL,
GNL2, GNPDA1, GOLGA2, GOLGA4, GOSR1, GPR107, GRB2, GSK3B, GSPT1, GTF2IRD1, GTF3C2, GYPE, H2AC6, HIP1, HLTF, HM13, HMGA1, HNRNPU, HPCAL1, HSP90AA1, HSP90AB1, HSP90B1, HSPA5, HSPA9, IBTK,
IGF2BP2, IGF2R, INTS6, IQGAP1, IST1, ITFG1, ITGA5, JUP, KDELR1, KDM3A, KHDC4, KIAA0513, KIF2A, KLHDC4, KMT2C, KPNA6, KRT8, KTN1, KYAT3, LAMP2, LDLR, LIMA1, LIMD1, LIMS1, LIN28B,
LMNA, LNPEP, LOC112694756, LONP1, LRRC8B, LSG1, LUZP1, LYN, MACF1, MAD1L1, MAGT1, MAP1B, MAP4, MAPK1, MAPRE2, MARK3, MBD5, MBNL2, MBOAT7, MCAM, MCM9, MCPH1, MED15, MED27, MEIS2,
MFGE8, MGAT5, MIA3, MICU1, MINDY2, MKNK2, MON2, MORC2, MPZL1, MRPS27, MSH2, MTCL2, MTHFD1L, MUSK, MVD, MYCBP2, MYDGF, MYO18B, MYO1E, MYO9B, NAA25, NAV1, NBEAL1, NCOA2, NCOA3,
NDFIP1, NEBL, NEDD4, NFAT5, NFE2L2, NFX1, NGLY1, NIBAN1, NOP56, NOP58, NPEPPS, NPLOC4, NR3C1, NR6A1, NT5C2, NUP210, NUP214, NUP98, OFD1, OGT, OSBPL6, OSTC, P4HA1, P4HB, PA2G4,
PAPOLA, PCDHB16, PDCD6IP, PDIA3, PDIA4, PDLIM5, PDXDC1, PEX14, PFN1, PHACTR4, PHB1, PHC3, PHF12, PHF20, PHGDH, PHTF1, PICALM, PIP4K2A, PITRM1, PJA2, PKM, POM121, POTEF, PPARD, PPIB,
PPIL2, PPIP5K2, PPM1F, PPM1G, PPP1R12A, PPP2R2A, PPP2R5A, PPP3CA, PRKAR2A, PRKCA, PRMT2, PRPF40A, PRRC2C, PSMB7, PSMD5, PSME4, PTBP2, PTBP3, PTGES2, PTK2B, PTPN11, PTPN7, PTPRC, PTRH2, RAB11FIP1,
RABGAP1, RABGAP1L, RAD18, RAD21, RAP1B, RBM15, RBM26, RC3H2, RELN, RFWD3, RFX3, RHOA, RHOBTB3, RHOC, RHOT1, RNASE1, RNF111, RNF115, RNF13, RNF168, RNF216, RNF38, RNPEP, RO60, RPL15,
RPL28, RPL30, RPL8, RPLP1, RPRD1A, RPS18, RPS19, RPS5, RPS6, RPS6KA3, RRM1, RRP1B, RRP7A, RTN3, RTN4, RUFY2, RYR1, SAMD4A, SBF2, SCAF11, SCARB1, SCFD2, SEC13, SEC16A, SEL1L3,
SELENOI, SENP7, SESN2, SET, SFPQ, SFTPA2, SHLD2, SHPRH, SIK3, SIPA1L1, SLC19A1, SLC1A5, SLC25A12, SLC25A2, SLC25A21, SLC2A13, SLC2A3, SLC31A1, SLC38A1, SLC39A11, SLC3A2, SLC6A6, SLC6A8, SLC7A11, SLC7A5,
SLCO2B1, SMIM44, SND1, SNX25, SORCS1, SORT1, SOX6, SPATS2, SPRED2, SPTBN1, SQLE, SQSTM1, SRGAP2, SRGN, SRP72, SSH1, STAT3, STIM1, STRN3, SUCLG2, SUPT6H, TAC4, TACC1, TAF1D, TAOK3,
TAPBP, TBCD, TENM1, TFR2, TIMM23, TIMP1, TLK1, TLN1, TM2D1, TMEM135, TMEM41B, TNFAIP8, TNFRSF1B, TNIK, TNPO1, TOX4, TPM3, TPM4, TPT1, TRAPPC12, TRIM24, TRIM27, TRIM56, TRMU, TRPC4AP,
TRPS1, TTC17, TUBD1, TUT4, TWSG1, TXN2, TXNIP, TYW1, UBAP2L, UBC, UBE2D3, UBE2H, UBE2L3, UBE2N, UBR1, UBR2, UBR5, UBXN7, URB1, USP47, UTRN, VCL, VDAC2, VIM, VIRMA,
VMP1, VPS35, VWDE, WARS1, WDPCP, WDR26, WDR70, WTAP, XPOT, YARS1, YES1, YTHDC2, YWHAG, ZBTB38, ZC3H12C, ZC3H7A, ZC3HAV1, ZC3HC1, ZCCHC7, ZFAND3, ZFPM2, ZNF124, ZNF280B, ZNF292
